Gene list: PF-00562151-00-6907
Species: Homo sapiens
Database: Harmonizome dataset CMAP Signatures of Differentially Expressed Genes for Small Molecules
Set type: small molecule perturbation
Association: gene-small molecule associations by differential expression of gene following small molecule perturbation
Measurement: gene expression by microarray

Increased expression (98):
- ABCA2 (ATP binding cassette subfamily A member 2)
- AKR1C1 (aldo-keto reductase family 1 member C1)
- AMBRA1 (autophagy and beclin 1 regulator 1)
- ARHGAP24 (Rho GTPase activating protein 24)
- ATG16L1 (autophagy related 16 like 1)
- AUH (AU RNA binding methylglutaconyl-CoA hydratase)
- BAZ2A (bromodomain adjacent to zinc finger domain 2A)
- BCKDHB (branched chain keto acid dehydrogenase E1 subunit beta)
- BMERB1 (bMERB domain containing 1)
- BTN3A2 (butyrophilin subfamily 3 member A2)
- CBX4 (chromobox 4)
- CCDC68 (coiled-coil domain containing 68)
- CCDC88C (coiled-coil and HOOK domain protein 88C)
- CCNJ (cyclin J)
- CDH13 (cadherin 13)
- CDYL (chromodomain Y like)
- CHN2 (chimerin 2)
- COL4A1 (collagen type IV alpha 1 chain)
- CXCR4 (C-X-C motif chemokine receptor 4)
- CYB5R4 (cytochrome b5 reductase 4)
- CYP3A4 (cytochrome P450 family 3 subfamily A member 4)
- CYTH3 (cytohesin 3)
- DCLRE1A (DNA cross-link repair 1A)
- DNAJB5 (DnaJ heat shock protein family (Hsp40) member B5)
- DNM2 (dynamin 2)
- EXOC7 (exocyst complex component 7)
- FAM222B (family with sequence similarity 222 member B)
- FCGR2A (Fc gamma receptor IIa)
- GABPA (GA binding protein transcription factor subunit alpha)
- GAN (gigaxonin)
- GLRA2 (glycine receptor alpha 2)
- GLRB (glycine receptor beta)
- GON4L (gon-4 like)
- GRSF1 (G-rich RNA sequence binding factor 1)
- GULP1 (GULP PTB domain containing engulfment adaptor 1)
- H3C8 (H3 clustered histone 8)
- HLCS (holocarboxylase synthetase)
- HOXA2 (homeobox A2)
- HSPA4L (heat shock protein family A (Hsp70) member 4 like)
- IL1RAP (interleukin 1 receptor accessory protein)
- IRS2 (insulin receptor substrate 2)
- KIAA0319L (KIAA0319 like)
- KLF4 (KLF transcription factor 4)
- KRT86 (keratin 86)
- LARP4B (La ribonucleoprotein 4B)
- LIG4 (DNA ligase 4)
- LIMK2 (LIM domain kinase 2)
- LRRC8B (leucine rich repeat containing 8 VRAC subunit B)
- LRRFIP1 (LRR binding FLII interacting protein 1)
- LYPD3 (LY6/PLAUR domain containing 3)
- MADCAM1 (mucosal vascular addressin cell adhesion molecule 1)
- MAGOH2P (mago homolog 2, pseudogene)
- METTL5 (methyltransferase 5, N6-adenosine)
- MGP (matrix Gla protein)
- MICOS10P1 (MICOS10 pseudogene 1)
- MTM1 (myotubularin 1)
- MTMR2 (myotubularin related protein 2)
- MTRF1 (mitochondrial translation release factor 1)
- NCK1 (NCK adaptor protein 1)
- NEDD9 (neural precursor cell expressed, developmentally down-regulated 9)
- NKIRAS2 (NFKB inhibitor interacting Ras like 2)
- NLE1 (notchless homolog 1)
- NR4A2 (nuclear receptor subfamily 4 group A member 2)
- NUP160 (nucleoporin 160)
- NUP205 (nucleoporin 205)
- PACS1 (phosphofurin acidic cluster sorting protein 1)
- PARM1 (prostate androgen-regulated mucin-like protein 1)
- PDE10A (phosphodiesterase 10A)
- PDE4DIP (phosphodiesterase 4D interacting protein)
- PEX1 (peroxisomal biogenesis factor 1)
- PLEKHG3 (pleckstrin homology and RhoGEF domain containing G3)
- PLSCR4 (phospholipid scramblase 4)
- PPP4R3B (protein phosphatase 4 regulatory subunit 3B)
- PTPN21 (protein tyrosine phosphatase non-receptor type 21)
- RELA (RELA proto-oncogene, NF-kB subunit)
- RGS20 (regulator of G protein signaling 20)
- RHOBTB1 (Rho related BTB domain containing 1)
- SECISBP2 (SECIS binding protein 2)
- SERPINI1 (serpin family I member 1)
- SETBP1 (SET binding protein 1)
- SKA1 (spindle and kinetochore associated complex subunit 1)
- SMARCA2 (SWI/SNF related BAF chromatin remodeling complex subunit ATPase 2)
- SMG5 (SMG5 nonsense mediated mRNA decay factor)
- SMIM8 (small integral membrane protein 8)
- SOCS2 (suppressor of cytokine signaling 2)
- SSBP2 (single stranded DNA binding protein 2)
- STMN1 (stathmin 1)
- TAF13 (TATA-box binding protein associated factor 13)
- TFCP2 (transcription factor CP2)
- TFPI (tissue factor pathway inhibitor)
- TMEM242 (transmembrane protein 242)
- TNS2 (tensin 2)
- TTLL4 (tubulin tyrosine ligase like 4)
- VEZT (vezatin, adherens junctions transmembrane protein)
- WNT10B (Wnt family member 10B)
- ZMYND8 (zinc finger MYND-type containing 8)
- ZNF318 (zinc finger protein 318)
- ZNF552 (zinc finger protein 552)

Decreased expression (99):
- ABCA11P (ATP binding cassette subfamily A member 11, pseudogene)
- ABL1 (ABL proto-oncogene 1, non-receptor tyrosine kinase)
- ACTG2 (actin gamma 2, smooth muscle)
- ALS2CL (ALS2 C-terminal like)
- ANKRD40 (ankyrin repeat domain 40)
- ARHGEF28 (Rho guanine nucleotide exchange factor 28)
- BAP1 (BRCA1 associated deubiquitinase 1)
- BGLAP (bone gamma-carboxyglutamate protein)
- BRINP2 (BMP/retinoic acid inducible neural specific 2)
- CA5BP1 (carbonic anhydrase 5B pseudogene 1)
- CCNO (cyclin O)
- CD3D (CD3 delta subunit of T-cell receptor complex)
- CD70 (CD70 molecule)
- CDK5RAP2 (CDK5 regulatory subunit associated protein 2)
- CDKN2D (cyclin dependent kinase inhibitor 2D)
- CHPF (chondroitin polymerizing factor)
- CIDEC (cell death inducing DFFA like effector c)
- CLUHP3 (CLUH pseudogene 3)
- CNNM1 (cyclin and CBS domain divalent metal cation transport mediator 1)
- CPA4 (carboxypeptidase A4)
- CYP2J2 (cytochrome P450 family 2 subfamily J member 2)
- DHTKD1 (dehydrogenase E1 and transketolase domain containing 1)
- DNAJC3 (DnaJ heat shock protein family (Hsp40) member C3)
- DPF1 (double PHD fingers 1)
- DPM2 (dolichyl-phosphate mannosyltransferase subunit 2, regulatory)
- DYRK3 (dual specificity tyrosine phosphorylation regulated kinase 3)
- ERCC2 (ERCC excision repair 2, TFIIH core complex helicase subunit)
- ERMAP (erythroblast membrane associated protein (Scianna blood group))
- ERN2 (endoplasmic reticulum to nucleus signaling 2)
- FBXW7 (F-box and WD repeat domain containing 7)
- FER (FER tyrosine kinase)
- GPC3 (glypican 3)
- GPR137B (G protein-coupled receptor 137B)
- GPS2 (G protein pathway suppressor 2)
- GPX2 (glutathione peroxidase 2)
- HDAC7 (histone deacetylase 7)
- HIVEP3 (HIVEP zinc finger 3)
- HROB (homologous recombination factor with OB-fold)
- HSD17B8 (hydroxysteroid 17-beta dehydrogenase 8)
- HSF2BP (heat shock transcription factor 2 binding protein)
- IL7R (interleukin 7 receptor)
- INHA (inhibin subunit alpha)
- KDELR1 (KDEL endoplasmic reticulum protein retention receptor 1)
- KPTN (kaptin, actin binding protein)
- LNPEP (leucyl and cystinyl aminopeptidase)
- LOXL1 (lysyl oxidase like 1)
- MAL (mal, T cell differentiation protein (MAL blood group))
- METTL25B (methyltransferase like 25B)
- MOXD1 (monooxygenase DBH like 1)
- MPDU1 (mannose-P-dolichol utilization defect 1)
- MPI (mannose phosphate isomerase)
- MTA2 (metastasis associated 1 family member 2)
- MYL5 (myosin light chain 5)
- NDUFAF7 (NADH:ubiquinone oxidoreductase complex assembly factor 7)
- OLFML2B (olfactomedin like 2B)
- ORC1 (origin recognition complex subunit 1)
- PACC1 (proton activated chloride channel 1)
- PC (pyruvate carboxylase)
- PDGFRB (platelet derived growth factor receptor beta)
- PECR (peroxisomal trans-2-enoyl-CoA reductase)
- PGPEP1 (pyroglutamyl-peptidase I)
- PIK3R2 (phosphoinositide-3-kinase regulatory subunit 2)
- PIM2 (Pim-2 proto-oncogene, serine/threonine kinase)
- PLAG1 (PLAG1 zinc finger)
- POLR1B (RNA polymerase I subunit B)
- PTGES2 (prostaglandin E synthase 2)
- RAB4B (RAB4B, member RAS oncogene family)
- RASSF1 (Ras association domain family member 1)
- RBM42 (RNA binding motif protein 42)
- RHBDD3 (rhomboid domain containing 3)
- SLC2A8 (solute carrier family 2 member 8)
- SLC9A8 (solute carrier family 9 member A8)
- SPIDR (scaffold protein involved in DNA repair)
- SPX (spexin hormone)
- SYTL2 (synaptotagmin like 2)
- TBC1D17 (TBC1 domain family member 17)
- TK1 (thymidine kinase 1)
- TMC7 (transmembrane channel like 7)
- TMEM115 (transmembrane protein 115)
- TMEM132A (transmembrane protein 132A)
- TMEM140 (transmembrane protein 140)
- TNFSF13 (TNF superfamily member 13)
- TOLLIP (toll interacting protein)
- TRABD (TraB domain containing)
- TRMT2A (tRNA methyltransferase 2A)
- TUBA3D (tubulin alpha 3d)
- TXLNG (taxilin gamma)
- URM1 (ubiquitin related modifier 1)
- UROS (uroporphyrinogen III synthase)
- USP20 (ubiquitin specific peptidase 20)
- USP5 (ubiquitin specific peptidase 5)
- VCPIP1 (valosin containing protein interacting protein 1)
- WDR18 (WD repeat domain 18)
- WDR62 (WD repeat domain 62)
- ZC3H12A (zinc finger CCCH-type containing 12A)
- ZMAT5 (zinc finger matrin-type 5)
- ZNF215 (zinc finger protein 215)
- ZNF446 (zinc finger protein 446)
- ZNF668 (zinc finger protein 668)
